Gene list: LJP006 MCF10A 24H-mitoxantrone-3.33
Species: Homo sapiens
Database: Enrichr library LINCS L1000 Chem Pert
Set type: genes differentially expressed after treatment with a drug or compound
Resource: https://clue.io/

Up-regulated or higher (155):
ABAT ABCA1 ABCC3 ABCG1 ACKR3 ADIRF AMACR AREG ATF3 ATP6AP1 BASP1 BIRC3 BNIP3L BTG1 BTG2 C1R C1RL CALCOCO1 CAPN1 CCNG2 CD55 CD59 CD9 CDKN1A CFB
CLDN1 CLU COL4A5 CRIP1 CTSS CXADR DDB2 DDX3Y DEFB1 DNAJB2 DNAJC6 DRAM1 DSP EFNA1 EHD3 EPS8L2 FABP4 FADS3 FAS FBLN1 FDXR FEZ1 FOSL2 FTH1 GAA
GABARAPL1 GADD45A GAS6 GOLGA8B GRN GSN H1-2 H2AC6 H2BC12 H2BC5 HLA-B HLA-C HLA-E HLA-G ICAM1 IDS IDUA IER5 IFI27 IFI6 IFIH1 IFITM1 IGFBP3 IL1B INSIG2
IRF6 IRF9 ISCU ISG15 ITGAV ITGB4 KRT23 KRT6A KYNU LAMB3 LAMC2 LEPROT LRPAP1 LY75 MAF MAFF MIR22HG MTSS1 MUC1 NCF2 NMRK1 NR4A2 OPTN P4HTM PBXIP1
PHLDA3 PIK3IP1 PINK1 PLD3 PLEK PNRC1 PPL PRAF2 PSAP PTGES RABAC1 RARRES1 RB1CC1 RBKS RETREG2 RPS27L RPS4Y1 S100A4 SAT1 SDC4 SEL1L3 SERINC1 SESN1 SFN SH3BGRL
SIK1 SLC1A1 SLC2A3 SOD2 SOX9 SPATA20 SPG11 SPINT1 STAT1 STXBP2 SYBU TAP1 TBX3 TCIM TENT5A TIGAR TM2D1 TMEM45A TMEM59 TNFAIP2 TNFRSF10B TNIP1 TNS3 TOB1 TP53I3
TRIM22 VNN1 WDR45 YPEL5 ZMAT3

Down-regulated or lower (181):
NPY, CDKN3, PIMREG, ASPM, NDC80, PRIM1, OIP5, PBK, GINS2, AURKB, C1QBP, ECT2, TIPIN, PA2G4, GPHN, LSM6, DSCC1, CDK1, TRMT5, NPM1, SUV39H1, PLK1, MIS18A, SPAG5, CDK4,
ATAD2, CDCA8, CCNA2, CDC25A, UBE2S, TYMS, MCM4, EXO1, CENPN, NCAPH, EIF4EBP1, KIF23, MCM3, FOXM1, RFC5, POLD2, RANBP1, DDAH1, NEIL3, BRCA1, MCM7, TRIP13, GAL, PSAT1, RFC2,
PAICS, ORC6, TFDP1, PDLIM3, KIF15, DONSON, SNRPD1, HMMR, KIF14, RNASEH2A, POLR3K, SRM, CDC45, NCAPG, LMNB2, TROAP, PARP2, RRM2, FBXO5, STMN1, NFIB, POLE2, CCNF, CKS2, RRM1,
TACC3, TOP2A, DTL, KIFC1, GINS1, EIF5A, ESPL1, NR2F2, LEF1, ANP32B, NCAPG2, PFAS, LAMP5, CENPU, CSE1L, LMNB1, RHOBTB3, NUSAP1, CCNB2, RPS11, CDC20, CDCA3, OLFM4, NETO2, HJURP,
PSPH, AURKA, UBE2C, DBF4, BLMH, FEN1, EZH2, KIF4A, LDHB, SPDL1, CENPA, HMGB2, PCLAF, YKT6, CXCL14, KIF18B, COTL1, SMC4, MYBL2, MAD2L1, DEPDC1, VRK1, TMEM97, CEP55, PRC1,
KIF20A, DHFR, LBR, SHMT2, TK1, MCM10, CDC6, MKI67, BIRC5, TUBB, CCNB1, NEK2, SNRPA, TMPO, TTK, PHGDH, ASF1B, RACGAP1, ANP32E, SAP30, EIF1AX, GTSE1, ZDHHC6, CDCA4, STEAP1,
PTTG1, CENPF, MCM2, SHCBP1, MGP, CDT1, SPARC, TPX2, H2AX, KIF11, LSM5, DUT, SKP2, MCAM, DLGAP5, BUB1, APOBEC3B, FANCI, SPC25, RFC4, TIMELESS, GPD1L, RFC3, CKS1B, ZWINT,
SMC1A, HOXC6, CENPE, MELK, FBL, MCM6
